# CPC004 HCC515 6H-digitoxin-10.0

Organism: Homo sapiens
Source: Enrichr library LINCS L1000 Chem Pert
Set type: genes differentially expressed after treatment with a drug or compound
Resource: https://clue.io/

Up-regulated or higher (66):
ACSBG1, ACSF2, AKIRIN2-AS1, AKR1A1, ANGPTL2, ANP32A, AP2S1, APOBEC3G, ARHGAP28, ARL2BP, ASRGL1, ATP2B1, ATP6V0E1, BABAM2, BBS10, BCAT1, BTF3P11, C11orf71, CA14, CAT, CCL18, CCND2, CCR9, CD44, CEP104,
CEP76, CFLAR, CHD8, CIB2, CYTH1, DGCR11, DLEC1, DOCK2, EI24, FAM234B, FBXO9, GCAT, GFAP, HOMER2, INHBE, ITGA2B, JPT2, KCTD5, KIF5C, KIFBP, LAP3, LDB3, LSM14A, MARS1, MFSD1,
MVB12B, NOL3, NOTCH1, PHKB, PNP, PPP1R12B, PREPL, PSMA7, PTMA, PTPN1, PTPRF, RAD50, RASGRF1, TAF1A, TRIM13, UTP14A

Down-regulated or lower (52):
TP53BP1 IFT74 ENOPH1 LHX1 KXD1 ELK4 CLU ENSA DICER1 CAPN1 UBE2L6 NHLRC2 ALDH6A1 CENPC AOX1 CALM1 HSPH1 EML3 C3 MELK CLEC16A ALDH9A1 ELK1 WNT7A ARID5B
DSP UTP25 L1CAM IGHM COL2A1 G6PC2 AUP1 TEAD3 ATP6V0C ANK1 RECK KAT8 ACTL7A CASP10 CHL1 HFE CHD3 LPGAT1 SKIC2 TUBB6 CYP2E1 ELAVL1 RFC2 BLMH MIA2
CEP68 CYB561
